Organism: Homo sapiens
Source: Harmonizome dataset Tahoe Therapeutics Tahoe 100M Perturbation Atlas
Set type: drug perturbation
Association: gene-drug perturbation associations by differential expression of gene following drug perturbation
Measurement: gene expression by RNA-seq

Increased expression (100):
RPS6 MDM2 HSP90AB1 RPS12 RPL37A HSP90AA1 RPS2 PCBP2 RPLP2 SRRM1 RPL9 PTMA FTH1 KTN1 NFE2L1 EEF1A1 BNIP3 PRRC2C PNN RPL4 RPL36 RTN4 CCNL1 BRD4 SRRM2
RPL17-C18orf32 POLR2A MT2A RPL21 TPM3 PGAM4 GDF15 KDM6A WDR43 RAB6A ZNF292 TNFAIP3 RBM39 MXD1 REV3L VIM RPL18 RPS17 RPS8 RPS18 TLN1 TPI1 ARPP19 ID2 SET
KMT2C PIK3C2A RPS10 CRLS1 SUCO RPS3 IL4R PRPF40A RACK1 BAZ2A BHLHE40 RPL35 LMTK2 TMF1 TNFRSF10D PABPN1 PA2G4 PHLDA1 ARHGAP9 RPL26 FAU SZRD1 RPL3 DDX24 DDX18
RPS7 NGLY1 SERF2 RANBP9 YWHAG ANP32B MLEC TNIP1 FLNA EIF5B TUBA1B ANKZF1 NUCKS1 PTPRG PABPC1 RDH11 BLZF1 FAM13A HSPA4 MAPK14 SP3 PDE4D WSB1 RSRC2 RPL27

Decreased expression (100):
- IGF2 (insulin like growth factor 2)
- FN1 (fibronectin 1)
- SERPINA1 (serpin family A member 1)
- APOB (apolipoprotein B)
- PLCB1 (phospholipase C beta 1)
- SERPINE1 (serpin family E member 1)
- GPC3 (glypican 3)
- GPC6 (glypican 6)
- EHBP1 (EH domain binding protein 1)
- PEG3 (paternally expressed 3)
- FBF1 (Fas binding factor 1)
- ACSL4 (acyl-CoA synthetase long chain family member 4)
- TF (transferrin)
- MAML2 (mastermind like transcriptional coactivator 2)
- RERE (arginine-glutamic acid dipeptide repeats)
- CP (ceruloplasmin)
- MAGI2 (membrane associated guanylate kinase, WW and PDZ domain containing 2)
- SCD (stearoyl-CoA desaturase)
- ERRFI1 (ERBB receptor feedback inhibitor 1)
- IGFBP1 (insulin like growth factor binding protein 1)
- AHSG (alpha 2-HS glycoprotein)
- PLOD2 (procollagen-lysine,2-oxoglutarate 5-dioxygenase 2)
- HSP90B1 (heat shock protein 90 beta family member 1)
- TMEM123 (transmembrane protein 123)
- ITGA2 (integrin subunit alpha 2)
- SLC38A2 (solute carrier family 38 member 2)
- NKD1 (NKD inhibitor of Wnt signaling pathway 1)
- C3 (complement C3)
- ENO1 (enolase 1)
- NPAS2 (neuronal PAS domain protein 2)
- EXT1 (exostosin glycosyltransferase 1)
- PDLIM5 (PDZ and LIM domain 5)
- HSPA5 (heat shock protein family A (Hsp70) member 5)
- ITGB1 (integrin subunit beta 1)
- TM4SF1 (transmembrane 4 L six family member 1)
- SAMD4A (sterile alpha motif domain containing 4A)
- ANKRD1 (ankyrin repeat domain 1)
- ATXN1 (ataxin 1)
- LRMDA (leucine rich melanocyte differentiation associated)
- PARD3 (par-3 family cell polarity regulator)
- FAM107B (family with sequence similarity 107 member B)
- TPM4 (tropomyosin 4)
- SNTB1 (syntrophin beta 1)
- GK (glycerol kinase)
- PTTG1IP (PTTG1 interacting protein)
- TIMP1 (TIMP metallopeptidase inhibitor 1)
- LPP (LIM domain containing preferred translocation partner in lipoma)
- ROCK2 (Rho associated coiled-coil containing protein kinase 2)
- ZBTB20 (zinc finger and BTB domain containing 20)
- PHF3 (PHD finger protein 3)
- SERPINA3 (serpin family A member 3)
- DLC1 (DLC1 Rho GTPase activating protein)
- TPT1 (tumor protein, translationally-controlled 1)
- ERO1A (endoplasmic reticulum oxidoreductase 1 alpha)
- RPS24 (ribosomal protein S24)
- ITGAV (integrin subunit alpha V)
- LMCD1 (LIM and cysteine rich domains 1)
- NPR2 (natriuretic peptide receptor 2)
- EML4 (EMAP like 4)
- SPTBN1 (spectrin beta, non-erythrocytic 1)
- CCL20 (C-C motif chemokine ligand 20)
- SLC2A3 (solute carrier family 2 member 3)
- INTS6 (integrator complex subunit 6)
- KLF6 (KLF transcription factor 6)
- SVIL (supervillin)
- FOXP1 (forkhead box P1)
- LCOR (ligand dependent nuclear receptor corepressor)
- FARP1 (FERM, ARH/RhoGEF and pleckstrin domain protein 1)
- ARIH1 (ariadne RBR E3 ubiquitin protein ligase 1)
- CHST15 (carbohydrate sulfotransferase 15)
- CRIM1 (cysteine rich transmembrane BMP regulator 1)
- AHNAK (AHNAK nucleoprotein)
- ITPR2 (inositol 1,4,5-trisphosphate receptor type 2)
- MARCKS (myristoylated alanine rich protein kinase C substrate)
- USP34 (ubiquitin specific peptidase 34)
- DSPP (dentin sialophosphoprotein)
- ITGA1 (integrin subunit alpha 1)
- MSI2 (musashi RNA binding protein 2)
- EPS8 (EGFR pathway substrate 8, signaling adaptor)
- DOCK4 (dedicator of cytokinesis 4)
- RAI14 (retinoic acid induced 14)
- DNAH17 (dynein axonemal heavy chain 17)
- TFPI (tissue factor pathway inhibitor)
- AGAP1 (ArfGAP with GTPase domain, ankyrin repeat and PH domain 1)
- VCL (vinculin)
- OSBPL10 (oxysterol binding protein like 10)
- GNAS (GNAS complex locus)
- LOC112694756 (uncharaterized LOC112694756)
- MBNL2 (muscleblind like splicing regulator 2)
- PAWR (pro-apoptotic WT1 regulator)
- MAP4K4 (mitogen-activated protein kinase kinase kinase kinase 4)
- SORL1 (sortilin related receptor 1)
- HNRNPU (heterogeneous nuclear ribonucleoprotein U)
- TNS3 (tensin 3)
- RYBP (RING1 and YY1 binding protein)
- TRIO (trio Rho guanine nucleotide exchange factor)
- RALGAPA2 (Ral GTPase activating protein catalytic subunit alpha 2)
- ATP1B1 (ATPase Na+/K+ transporting subunit beta 1)
- EPAS1 (endothelial PAS domain protein 1)
- LDHA (lactate dehydrogenase A)

Gene set: Epirubicin (hydrochloride)_HepG2/C3A
Epirubicin (hydrochloride) perturbation in HepG2/C3A cell line (Tahoe Therapeutics)
